Organism: Homo sapiens
Source: Harmonizome dataset LINCS L1000 CMAP Signatures of Differentially Expressed Genes for Small Molecules
Set type: small molecule perturbation
Association: gene-small molecule associations by differential expression of gene following small molecule perturbation
Measurement: gene expression by L1000 assay

Increased expression (32):
1060P11.3, ACTC1, ALOX5AP, CD14, CRABP2, ENO2, FBN2, FCGR1BP, GCLC, GLUL, IL1RN, ITGB2, KCNMB1, KRT6A, LAPTM5, LGALS8, LIMCH1, LMO3, MEIS2, NXN, PPARD, PTP4A3, RXRA, SCEL, SCGB1A1,
SFTPB, SLC1A3, SLC6A8, TACSTD2, TNFSF10, TNNT1, VEGFA

Decreased expression (56):
- NAT1 (N-acetyltransferase 1)
- SC5D (sterol-C5-desaturase)
- MBNL1 (muscleblind like splicing regulator 1)
- ITGBL1 (integrin subunit beta like 1)
- ITIH5 (inter-alpha-trypsin inhibitor heavy chain 5)
- ATP6V0B (ATPase H+ transporting V0 subunit b)
- TSPAN8 (tetraspanin 8)
- CDC14B (cell division cycle 14B)
- COL14A1 (collagen type XIV alpha 1 chain)
- NTRK2 (neurotrophic receptor tyrosine kinase 2)
- SPINK1 (serine peptidase inhibitor Kazal type 1)
- ADD3 (adducin 3)
- RPL27A (ribosomal protein L27a)
- RPL37A (ribosomal protein L37a)
- LY75 (lymphocyte antigen 75)
- TM4SF1 (transmembrane 4 L six family member 1)
- SEC22B (SEC22 homolog B, vesicle trafficking protein)
- CYTIP (cytohesin 1 interacting protein)
- THBS2 (thrombospondin 2)
- CLC (Charcot-Leyden crystal galectin)
- ITGB1BP1 (integrin subunit beta 1 binding protein 1)
- S100A10 (S100 calcium binding protein A10)
- CLU (clusterin)
- COMP (cartilage oligomeric matrix protein)
- PRPS2 (phosphoribosyl pyrophosphate synthetase 2)
- SFRP4 (secreted frizzled related protein 4)
- THBS1 (thrombospondin 1)
- MPO (myeloperoxidase)
- RPL38 (ribosomal protein L38)
- MAB21L2 (mab-21 like 2)
- XPNPEP1 (X-prolyl aminopeptidase 1)
- ITGAV (integrin subunit alpha V)
- THAP11 (THAP domain containing 11)
- MCUB (mitochondrial calcium uniporter dominant negative subunit beta)
- ELANE (elastase, neutrophil expressed)
- PTPRK (protein tyrosine phosphatase receptor type K)
- ADI1 (acireductone dioxygenase 1)
- MAGEA3 (MAGE family member A3)
- PDCD4 (programmed cell death 4)
- PLAC8 (placenta associated 8)
- ADIRF (adipogenesis regulatory factor)
- ANXA5 (annexin A5)
- CDH17 (cadherin 17)
- HACD2 (3-hydroxyacyl-CoA dehydratase 2)
- FBN1 (fibrillin 1)
- RPS11 (ribosomal protein S11)
- FKBP14 (FKBP prolyl isomerase 14)
- LGALS4 (galectin 4)
- HNRNPH1 (heterogeneous nuclear ribonucleoprotein H1)
- TOB1 (transducer of ERBB2, 1)
- PRSS3 (serine protease 3)
- ALDOB (aldolase, fructose-bisphosphate B)
- CRISPLD2 (cysteine rich secretory protein LCCL domain containing 2)
- CYCS (cytochrome c, somatic)
- G0S2 (G0/G1 switch 2)
- PLLP (plasmolipin)

Gene list: BRD-K27316855_1,25-DIHYDROXYVITAMIN D3_HA1E_24.0_h_1.0_um
